Gene set: HSD3B2
Species: Homo sapiens
Database: Harmonizome dataset LINCS L1000 CMAP CRISPR Knockout Consensus Signatures
Description: hydroxy-delta-5-steroid dehydrogenase, 3 beta- and steroid delta-isomerase 2. The protein encoded by this gene is a bifunctional enzyme that catalyzes the oxidative conversion of delta(5)-ene-3-beta-hydroxy steroid, and the oxidative conversion of ketosteroids. It plays a crucial role in the biosynthesis of all classes of hormonal steroids. This gene is predominantly expressed in the adrenals and the gonads. Mutations in this gene are associated with 3-beta-hydroxysteroid dehydrogenase, type II, deficiency. Alternatively spliced transcript variants have been found for this gene. [provided by RefSeq, Oct 2009] (NCBI Entrez Gene Database, 3284)
Link: https://ncbi.nlm.nih.gov/gene/3284
Set type: gene perturbation
Association: gene-gene associations by differential expression of gene A following perturbation of gene B
Measurement: gene expression by L1000 assay

Increased expression (250):
GNAS, CHP1, BAMBI, ATF3, NFKBIE, H2AC6, NVL, AQP3, HSPA6, RGCC, TNFSF10, IFI27, GPRC5A, H2BC5, CDKN1A, CYP4B1, ECM1, EHF, IFIT1, XIC, CDH1, BLNK, ZMAT3, SCGB2A1, KRT5,
CD9, H1-2, EIF2S3, SSR3, PTP4A1, HSPA2, PPP1R15A, PLAT, S100A2, BBOX1, DIPK1A, TSPAN1, CYP1A1, PRNP, MMP11, DUSP10, GALNT3, CAST, MVP, MMP10, ADAM8, HMOX1, RCAN1, CNPY3, BPHL,
DKK1, ELF3, CXADR, PODXL, DDIT3, FRS2, RGS10, PMAIP1, SRC, OGA, PERP, PRAME, MIR22HG, COL4A5, AHNAK2, LGALS3BP, SERPINI1, H2BC9, MBOAT7, FOSL2, DNAJB2, KLF6, GNA13, ISG20, GADD45A,
TACSTD2, EPCAM, RRAD, KRT13, ITGA6, PLK2, ZNF277, CCNB1IP1, CCN2, CST1, MXI1, SLC7A11, C21orf91, DMTF1, RUBCNL, ABHD4, ZFP36, KRT14, BTG3, SMU1, FTH1, NR4A3, UBE2L6, MNAT1, AKAP9,
LTF, MAP4K4, CXCL10, CRYAB, EAPP, TUFT1, TCN1, TMEM140, FABP7, CAMK2N1, LGALS4, OLFML2A, CEACAM1, PNMA8A, ELP3, SAT1, ATF4, THBS2, SKIL, ELL2, SLC2A3, LPAR6, SIK1, ADH1B, DNAJB9,
LIAS, HSP90AB1, CES1, GASK1B, USP18, ESRP1, PRSS21, ANTXR1, CLIP2, DNAJB4, WFDC1, DENND1B, PTHLH, IRF6, RB1, NUDT3, MBL2, SERPINB9, EPS8L2, SORT1, P4HA1, ALDH3B1, TANK, RALA, ABCG1,
EVI2A, SSR4, TSLIG2, DCUN1D4, AP2B1, KLF11, THBS1, PCK2, MED6, HSPB1, CDS2, NUTF2, ITM2C, IVNS1ABP, ZNF165, WDR26, GALNT14, ASPN, H2BC12, CAPN3, TSC22D1, KLHL24, AGPS, EFNA1, DEFB1,
CCL5, ZNF394, PAK1, TRIM38, MICB, PLEKHA5, LPXN, CXXC4, SUGCT, JADE3, RIGI, TJP2, DYNC1I2, INAVA, CCL14, INHBA, CST7, F2RL1, ARMCX6, TXN, CHAC1, KRT6A, COPS7A, ASNS, TOR4A,
ZMYM5, GDI2, NR4A2, TCL1A, ATG12, GRB14, ARK2N, GABRP, MICA, CTH, GPR137B, CLN5, HSD11B2, UBASH3A, RSL1D1, NFIL3, EDN1, ABHD17B, ETHE1, TUBA1A, PRKAA1, CLDN7, CYTL1, MKLN1, GABARAPL1,
NPC2, PDCD4, IER5, RND1, BACH1, HOXB2, ACTA2, KDM5B, IFIT3, MAL, GPR65, PPBP, CHMP1B, SEPTIN9, FMO4, SLAMF7, QRSL1, IGBP1, FGB, YPEL5, SLC3A2, KMO, KLK10, NOX4, IDS

Decreased expression (250):
DNAJA3, ADI1, IGFBP5, DHRS2, TLCD3A, SFRP1, BEX1, EMP2, TSPYL5, PRDX2, NPY, CHI3L1, KIF20A, MGP, ICMT, DHCR24, PTPRN2, MT1E, CEP15, PCP4, TSPAN5, TMSB15A, GAS1, NUSAP1, GOLGA8A,
CCNB1, HOPX, NOTCH2, IFRD2, HMMR, HELLS, SCG5, MAD2L1, ALDH1A2, COLEC12, PDPK1, LGR5, COL1A2, LRP8, TFF3, PXDN, PRC1, MDFIC, ID2, NCAM1, CAMKK2, PTGIS, MFHAS1, PKIA, MTF2,
ZBTB16, RPS6KA2, PIN1, KIF18B, TNS3, ALDH1A3, GLS, RUFY3, XYLT1, TUBG1, C1R, TMT1A, TLE4, GALNT10, OIP5, CBX5, COL6A3, POLR3K, ATP8A1, ZWINT, NCAPD3, PBK, DPYSL3, SNAP25, NID2,
ADGRL2, PLA2G2A, COL15A1, KIF2C, RRM2, PTBP1, CADM1, HERC2, SUV39H1, IL1R1, PDLIM4, PPP1R13B, FBN1, BLTP2, LAMA4, ITPR3, SLIT2, H2AX, CTPS1, SYT1, LEPR, ABCC4, NDP, MT1M, ADCY9,
LMO3, CSGALNACT1, LMNB1, KAZN, AGR2, NEK2, ID1, LMNB2, SPEN, PENK, NAV2, FBXO5, GAS7, LPCAT1, GNA11, NMU, CPE, TMED5, ASPM, NRN1, PRKCZ, DGKZ, HOXA10, PHACTR2, SIRT3,
MMP2, CCDC92, LYVE1, ESPL1, CD320, ZMIZ1, SKP2, AGPAT5, HGSNAT, DPYD, ATP1A1, SC5D, LTBP2, CDC7, CHI3L2, MRTFB, BRD4, PASK, HS2ST1, DUT, LYZ, HNRNPA2B1, THBS4, PMP22, POLE,
ABHD17A, MAEA, HNRNPR, AZGP1, NPTX1, C7, GTSE1, ESYT1, COL6A2, SFTPA2, PAFAH1B1, USP33, TACC1, ROBO1, DHFR, JADE1, EFNB2, HSD11B1, SLC35E2B, LOC283683, MPRIP, SPDL1, NSD2, SDF4, APLP2,
TNFRSF25, DEXI, PRRC2A, NTRK2, SLBP, CEP55, ZNF512B, RERE, ZBTB20, KIF11, NUP107, TNC, MAF, KIF4A, PLPP3, CHST2, NOTCH2NLA, DNMT1, GPSM2, SMARCA4, NUDT11, AKAP7, MYO5C, SRPRA, IL11RA,
RSBN1, PPARG, ID4, ISOC1, USP1, PRKD3, WNT5A, HNRNPM, TOP2A, TYMS, ABAT, CNOT2, CUX1, SLC38A1, IMPA2, SLC39A14, SLC4A4, MBOAT2, ABCC1, PLOD2, IARS2, PSD3, EML3, EPAS1, NEFH,
PSIP1, SRRM2, WTAP, MMD, CPM, PDPN, DLK1, PPFIA1, LCMT2, DAZAP1, AKR7A2, PRPF8, ASF1B, DMD, NKTR, TSPYL1, PARM1, TMEM70, DDR2, TRIP13, HYOU1, TRRAP, CSRP3, SLC37A4, BNC2
